# LJP005 MDAMB231 24H-NVP-BEZ235-0.37

Organism: Homo sapiens
Source: Enrichr library LINCS L1000 Chem Pert
Set type: genes differentially expressed after treatment with a drug or compound
Resource: https://clue.io/

Up-regulated or higher (55):
- AHNAK2 (AHNAK nucleoprotein 2)
- ANXA4 (annexin A4)
- CBLB (Cbl proto-oncogene B)
- CDKN1C (cyclin dependent kinase inhibitor 1C)
- CFB (complement factor B)
- COL18A1 (collagen type XVIII alpha 1 chain)
- CRABP2 (cellular retinoic acid binding protein 2)
- CTSA (cathepsin A)
- CTSB (cathepsin B)
- CTSH (cathepsin H)
- DHRS3 (dehydrogenase/reductase 3)
- DKK3 (dickkopf Wnt signaling pathway inhibitor 3)
- DUSP6 (dual specificity phosphatase 6)
- ETV1 (ETS variant transcription factor 1)
- FTH1 (ferritin heavy chain 1)
- GAA (alpha glucosidase)
- GAGE3
- GATA3 (GATA binding protein 3)
- GNPDA1 (glucosamine-6-phosphate deaminase 1)
- GPR137B (G protein-coupled receptor 137B)
- GPRC5B (G protein-coupled receptor class C group 5 member B)
- GRN (granulin precursor)
- IDS (iduronate 2-sulfatase)
- KRT19 (keratin 19)
- LOC100505650
- MAGED2 (MAGE family member D2)
- MMP10 (matrix metallopeptidase 10)
- NEU1 (neuraminidase 1)
- NPC2 (NPC intracellular cholesterol transporter 2)
- NUPR1 (nuclear protein 1, transcriptional regulator)
- ORAI3 (ORAI calcium release-activated calcium modulator 3)
- PBXIP1 (PBX homeobox interacting protein 1)
- PDGFC (platelet derived growth factor C)
- PGLS (6-phosphogluconolactonase)
- PLIN2 (perilipin 2)
- PRSS21 (serine protease 21)
- QPCT (glutaminyl-peptide cyclotransferase)
- QPRT (quinolinate phosphoribosyltransferase)
- RAB29 (RAB29, member RAS oncogene family)
- RALGDS (ral guanine nucleotide dissociation stimulator)
- RAP1GAP (RAP1 GTPase activating protein)
- RTN2 (reticulon 2)
- SLC16A6 (solute carrier family 16 member 6)
- SLC67A1 (solute carrier family 67 member 1)
- SQSTM1 (sequestosome 1)
- SULT1A1 (sulfotransferase family 1A member 1)
- TBX3 (T-box transcription factor 3)
- TFPI (tissue factor pathway inhibitor)
- TNNT1 (troponin T1, slow skeletal type)
- TPP1 (tripeptidyl peptidase 1)
- TRAPPC6A (trafficking protein particle complex subunit 6A)
- TSPAN31 (tetraspanin 31)
- VAT1 (vesicle amine transport 1)
- VCAN (versican)
- YPEL5 (yippee like 5)

Down-regulated or lower (52):
- JMJD6 (jumonji domain containing 6, arginine demethylase and lysine hydroxylase)
- TUBB4B (tubulin beta 4B class IVb)
- VRK1 (VRK serine/threonine kinase 1)
- CTPS1 (CTP synthase 1)
- HNRNPAB (heterogeneous nuclear ribonucleoprotein A/B)
- MCM3 (minichromosome maintenance complex component 3)
- DTL (denticleless E3 ubiquitin protein ligase adapter)
- CSE1L (chromosome segregation 1 like)
- PCNA (proliferating cell nuclear antigen)
- PRC1 (protein regulator of cytokinesis 1)
- NCAPG2 (non-SMC condensin II complex subunit G2)
- FANCI (FA complementation group I)
- GINS1 (GINS complex subunit 1)
- ADI1 (acireductone dioxygenase 1)
- PRPF4 (pre-mRNA splicing tri-snRNP complex factor PRPF4)
- TMPO (thymopoietin)
- DDIT4 (DNA damage inducible transcript 4)
- ACYP1 (acylphosphatase 1)
- DNAJC9 (DnaJ heat shock protein family (Hsp40) member C9)
- SMC1A (structural maintenance of chromosomes 1A)
- LMNB2 (lamin B2)
- MELK (maternal embryonic leucine zipper kinase)
- MCM2 (minichromosome maintenance complex component 2)
- CDC25A (cell division cycle 25A)
- CENPU (centromere protein U)
- MCM10 (minichromosome maintenance 10 replication initiation factor)
- CDC7 (cell division cycle 7)
- ATAD2 (ATPase family AAA domain containing 2)
- FEN1 (flap structure-specific endonuclease 1)
- BARD1 (BRCA1 associated RING domain 1)
- RRM2 (ribonucleotide reductase regulatory subunit M2)
- EFNB2 (ephrin B2)
- MCM7 (minichromosome maintenance complex component 7)
- KPNA2 (karyopherin subunit alpha 2)
- CCNE2 (cyclin E2)
- RFC5 (replication factor C subunit 5)
- RFC3 (replication factor C subunit 3)
- ZWINT (ZW10 interacting kinetochore protein)
- MCM5 (minichromosome maintenance complex component 5)
- TUBG1 (tubulin gamma 1)
- SRM (spermidine synthase)
- GINS2 (GINS complex subunit 2)
- PRIM1 (DNA primase subunit 1)
- RRM1 (ribonucleotide reductase catalytic subunit M1)
- CDCA4 (cell division cycle associated 4)
- CDKN3 (cyclin dependent kinase inhibitor 3)
- CDC6 (cell division cycle 6)
- EZH2 (enhancer of zeste 2 polycomb repressive complex 2 subunit)
- NRN1 (neuritin 1)
- SMC2 (structural maintenance of chromosomes 2)
- MYCBP (MYC binding protein)
- MCM6 (minichromosome maintenance complex component 6)
